yy1_22711985_skeletal_muscle_lof_mouse_gpl8321_gse39009
Mus musculus (genes given as human orthologs), Harmonizome dataset GEO Signatures of Differentially Expressed Genes for Transcription Factor Perturbations

Study: GSE39009
Link: http://www.ncbi.nlm.nih.gov/geo/query/acc.cgi?acc=GSE39009
Set type: transcription factor perturbation
Association: gene-transcription factor associations by differential expression of gene following perturbation of transcription factor
Measurement: gene expression by microarray

Increased expression (1636):
DACH2, B4GALT3, AVEN, CEACAM1, ZNF277, LRPAP1, PLPP3, TCF15, ZNF35, MTA3, EGFL7, HIGD1B, NARS1, PGS1, TGFB2, HADHA, TDRD3, PRPSAP2, HIP1, HSD17B10, ZSWIM1, DNM3OS, EPAS1, SVBP, KIF2A,
PRPS1, STOM, EXOSC2, MCCC2, SOX17, PTRH2, KLHL22, POMGNT1, TMED1, ESAM, MPI, ACAD11, HPS3, CKAP4, FDFT1, VPS41, ECHS1, SPRYD4, PRMT5, DDIT4L, PPM1B, GSTZ1, SLF2, RBMX, ISOC1,
RTKN, ASB4, ECH1, HSDL2, SLC60A1, ASRGL1, PFKFB1, NDUFA3, NHERF2, KITLG, CDH5, PTPRB, ACAA2, CTNNB1, TNS1, EIF3C, QTRT1, SNRK, SNX10, EML5, ARX, PSMD13, ROBO4, PAPOLG, PCCA,
ALDH9A1, VPS35L, CLPB, MRPS5, VTN, MGLL, MDP1, MYO5B, TTLL1, SMC2, TXN2, HSD17B8, KANK3, DES, UBE4B, CLCN3, NDUFS7, ZNHIT1, FARS2, ATP6V0C, PGD, H19, MRPL22, DLGAP4, GPT,
MED16, BRCC3, ZNF426, PCYT1A, MTG2, CIBAR1, HADH, FBXO21, RALA, ORMDL1, SRA1, STBD1, PGM2, EPHX2, EHD4, CST6, PIK3CA, ANP32A, FYCO1, METAP1D, TLN1, SHE, ACVR1B, ICAM2, UBE2E3,
TMEM63B, SUCLG2, MKRN1, DHRS4, FAM131A, PKDCC, GALNS, IL6ST, TPM1, TMEM179B, HSPB8, COQ4, MB, PCCB, IQSEC1, PODXL, OPA1, ENG, FABP4, TMEM116, HCFC1R1, SDHAF2, MPRIP, VGLL4, CLIC4,
KRTAP5-1, DECR1, PNKD, RPP25L, IFT25, RSL1D1, ETFB, ZMAT3, ARL5A, SLC28A2, ENSA, NDUFB5, TLE4, HINT2, RALB, RRM1, CCRL2, SLIRP, MFN1, RNASEH2C, DNAJC10, ADK, CACNA2D2, TMEM167A, CTTN,
MRPL16, FN1, TOM1L1, WASHC3, SRR, SLC25A42, PLAAT3, NUP62, MRPL14, CHPT1, SPCS3, MYLK, ZNF445, NAP1L1, MYO1B, SLC41A3, KDR, CASTOR2, USHBP1, PMPCA, NDRG4, EIF5A, WDR55, TPM3, HMGCL,
MYL9, MAD2L2, MRPS24, ELP4, LAPTM4B, CLEC10A, FLT1, SOX3, TMEM126A, CCDC136, ACTR3, CLUH, E2F6, TANGO2, MAP2K3, BUD31, PLBD1, AKR1A1, BICD2, TMED2, SRP14, COG1, GPX1, ATR, TSPO,
GPX4, GLG1, TRIM16, ADI1, LRTOMT, UBL4A, RUFY3, NDUFAB1, RNF128, LSM3, PHYHD1, SEC23IP, TOMM20, SBDS, PARL, GFM2, PANK1, STEAP4, KDM3B, DGUOK, CBX3, CD36, LPL, SERPINA1, PI4KA,
ENPP2, CRAMP1, IPO4, DBT, STARD8, SEPTIN4, TMEM222, FKBP10, ISCU, RNF114, KIF16B, COQ6, RPL13A, CCDC34, WNK1, ZBTB22, NPC2, SLC25A29, CYTIP, MAGIX, SEMA6C, TSLIG1, CDH22, FAM91A1, TSPAN17,
CDK2AP1, SORD, USP39, ZSWIM7, SUMO1, SSRP1, SAMM50, MED27, HHATL, MCM7, VAMP5, SLC41A1, DNAJA1, EHHADH, SLC66A3, ME2, ZBTB37, EVC, GPRASP1, HNRNPA2B1, BSG, CCDC85A, CAMK1G, TSR3, ETFDH,
PITPNC1, ABLIM1, PYGM, MRPL19, USP14, NSMF, CIAPIN1, SLC38A10, CBFB, JUP, LPIN1, ARRB2, FUNDC2, CDC42SE2, FIP1L1, NMT1, PRKG1, MYEF2, RPS14, NARF, ZNF622, CA8, BDH1, IMMT, IDNK,
FOXJ3, ANP32E, RILPL1, ULK2, GOT1, PRMT7, FGF1, NOP53, HEXA, PEX19, HIBADH, GJC1, TCEAL1, NDFIP2, SCUBE2, FLNC, NDUFB2, MRPL58, SMARCA4, DDHD1, PEX11A, DOCK9, POLDIP2, RIN1, ART1,
NSUN4, MTSS1, NCAM1, FZD7, PRDM4, COQ9, DPF3, PTRHD1, ENY2, CACFD1, HNRNPA3, KLF5, MRPS30, KRT10, KAT2B, TM2D1, DPYD, STARD7, OXLD1, RPS6KA4, DHRS11, LAPTM5, OTULIN, TINF2, NUDT6,
TUBB2B, GSTK1, VPS9D1, EID1, MCRIP1, EPN2, UBXN4, MAU2, PHYH, SRRD, SETD4, SMIM7, TUBA3E, VEGFB, C8orf82, MRPS9, UQCRC1, RASD2, VEGFD, IL6R, ACO2, HELZ, CDH2, PLEKHH3, NME3,
RPUSD4, GMPR, SLC25A26, STX4, ARAP2, GOLPH3, MRPL38, DCLK1, SARS1, NPNT, OXA1L, LIFR, TOMM40L, LONP2, COX20, TMEM147, CAPN7, APPBP2, AMPH, TMCC2, APBB2, NDUFB9, VAMP3, TMX2, TNNI2,
PDK2, DDHD2, VASH2, RPL31, CBX1, HGSNAT, EIF1AX, ZCCHC3, ZBTB7B, PEAK1, PRDX2, ALDH2, KCTD14, STAU2, TMED7, SF3B2, ZBED3, CSNK1A1, CNIH4, ACADSB, MRPL18, MZT2A, ACSL6, MYCBP2, SRSF2,
SIM1, ELK3, TMEM120B, RDH13, KDM6A, NDUFV2, TCP1, STRADA, EMCN, LDB3, UBE2J2, NMNAT1, CLN6, MTMR3, UTP11, UBALD2, ACSL1, SLC39A6, ZBTB2, THNSL1, MRPS28, BPGM, OSBPL1A, MSRA, TIMP4,
NR3C1, RAD9B, SERBP1, CARNS1, ATG4D, ABHD12, ATAD3A, DNAJB11, RHOQ, OVGP1, AZIN1, DEK, SRSF7, PDHA1, HLA-DQA1, AAAS, FRAT2, SPCS1, CARD10, AVPI1, CXXC1, SEL1L3, FBXO3, PLGRKT, FUOM,
CCNG1, SDHA, TNNI1, TMEM192, ACAT1, AS3MT, SLC25A35, RPL3L, GFOD2, PPARA, ANKH, ARPC3, NDUFS4, ZRANB2, FAM43A, ZNHIT3, TMSB10, MRPL54, ATP6AP2, BLTP2, MBP, ACTR2, CCNQP1, SMAD1, LZTS2,
LRP4, DSC2, HADHB, C22orf15, ZGLP1, OGDH, NRP1, TNKS2, NRAS, AQP4, UQCC1, TEX10, RAPGEF3, DNAJB6, MYH11, COX7A2L, PMM2, ACADL, ZFAND3, HOXC9, DNAJC18, DLAT, YPEL5, RESF1, HSP90AA1,
BNIP1, RAB40B, ABCB7, CDK5RAP3, TMEM53, TOMM34, XRCC5, HK1, MIX23, CAV1, INTS6L, RBP7, ZMPSTE24, CDC42EP3, RASAL2, FXN, ADGRG1, IL15RA, MAFG, C1QL3, SPEG, WDR1, CAMSAP1, SEC16A, NDUFB4,
ANXA1, THYN1, NPR2, HNRNPA1, POM121, NOTCH4, MRPL44, HERC4, RPL13, GRN, COA5, MTERF2, SLC40A1, SEMA7A, BCDIN3D, POLR1D, PPP1R15A, FPGS, FASTKD1, MAPRE2, SPART, HSD17B4, MLXIP, EIF2B5, PAK2,
WDR33, CS, COA7, EPS15L1, SURF1, CASKIN2, RPSA, TYW5, AGFG2, ST3GAL3, SLC25A20, TIMM50, RPL23, VCF1, PC, SYNGR2, JUND, ENPP3, TXNRD2, RC3H2, CLCN1, AKR1B1, TIMM8B, SIAH2, MFN2,
TMEM184C, TUT7, PLEK, LSM14B, ART3, CLIP4, EDC4, PRICKLE4, CMC2, TNK2, ABHD14B, VPS26B, KCNA7, PYCR2, LGALS3, CDH23, MUSK, PHOSPHO2, COL4A5, RAPGEF1, PHKG1, CDS2, TMEM94, JAM2, SPIN1,
KPNB1, CKS1B, NPEPL1, CLNS1A, RPS17, TP53BP1, RAB10, RPL10, KCNN1, PRKAR1A, PUS7, AK4, NT5C3B, SELENOW, FBXO38, TIMP3, BEX1, OXCT1, HOXA7, PLCD1, NPPB, ENTREP3, CHCHD7, GABBR1, PACS2,
RHOT2, PMPCB, SMS, MX1, ANGPTL2, HEXB, SPATA13, CD1D, MFAP1, ATP1B1, NSMCE1, TTC19, RCOR1, CA14, ACYP2, MTHFS, R3HCC1, MCEE, HACD1, ZUP1, OSBPL9, GPATCH8, CHD8, EEF2KMT, LGALS4,
ATP7A, METTL21A, IRS1, VPS39, FAM114A2, UQCRFS1, KLHL21, MPP2, ANTXR1, SLC25A11, SOCS6, STAT6, HLA-DQB1, DELE1, PHYKPL, BSCL2, SLC25A13, KHDRBS3, NDUFV1, CMTM7, ANKRD13C, TTC13, RPP21, SLBP, NDUFB8,
DCAF11, TBPL1, B3GNT1, NCBP1, NEO1, SLC10A3, RAB3GAP2, LGI1, CHCHD3, CYP51A1, SESN3, E4F1, ALAS1, ZFYVE21, ANKS1A, SORL1, COG6, RPL3, RNH1, ACADS, HSPA1B, SMC3, PPP3CA, POMT2, SLC25A46,
HSPA12B, CWC15, UCK2, AIDA, SPG11, LGALS1, CAMK1D, SCN4A, RPS27L, NAA40, CPEB3, NHERF4, PYCR1, AMHR2, LDHB, HMGN3, DBNL, BTBD1, HMGB2, SNHG5, GFM1, APMAP, SDHC, TJAP1, CTSS,
LPP, VPS37C, FOXRED1, MED17, CNOT6L, KIF3A, SLC25A22, MRPL55, PLIN5, CELF2, SUPV3L1, MOB4, ITPKB, CHAC1, CBR4, SON, NES, TIMP2, ZBTB25, WWP1, CRIM1, MYL3, JADE1, DHRS3, TRIM47,
COQ10A, RRAS2, YWHAB, ZNF787, ACAD9, PLEKHF1, PLXDC1, PPP2R2A, FAM53C, IARS1, RAB21, PIGQ, CLCF1, ZNF207, PEAR1, RAB28, ENAH, SETD3, MPC1, REV3L, NUDT7, ZNF322, GPCPD1, MORF4L2, ZNRF2,
TDG, MYH3, TEX2, CD68, TMEM131L, PCBD2, TCEAL9, TUG1, POU6F1, PPP3R1, EDNRB, SUMF1, GCNT2, CCT3, CSDE1, SLC1A2, EARS2, IDH3A, SRP9, PSMG1, BLOC1S5, VOPP1, VEGFA, PDHB, GM2A,
SUCLA2, FUS, ETS1, ZNF148, KIF21A, ZNF274, MTMR6, MMUT, COPS9, EPSTI1, ATP5F1C, TIMM17A, MED28, SPG21, SYNCRIP, CTF1, DRG1, FCGR2A, SULF2, NTN4, RPAP1, TUBGCP3, CKAP2, HMBS, HSPA1A,
PVT1, PTGR2, ATP5PB, TMOD4, CTDP1, SLC35H1, GNG11, FASTK, CA2, GNPDA2, PSMB6, PDE2A, RMND1, TOE1, SLC25A4, SPHK1, POLD2, TSPAN2, GRB10, EDNRA, TMEM43, PKP2, CCDC107, ACOT6, LYRM2,
DSTYK, MPEG1, NFS1, ST6GALNAC6, PTGES3, PHTF1, ATP6V0E2, PRMT2, TST, MASP1, KIFAP3, MAP1B, MLYCD, COPS6, NFIC, NFYA, RPL26, ANTKMT, MRRF, RPL35, GRTP1, DNAJC7, RSRC2, BCKDHB, CDK18,
DAG1, CASR, SNRPE, YY1, NKAIN1, CENPT, UNG, RNASET2, COX14, POGLUT1, DYNLT3, NIBAN2, TMBIM6, RBBP4, ADD3, SHMT1, HSPB1, MRC1, BOLA2, FABP7, SEPTIN5, PDE7A, COX8A, MEF2A, UBE2L3,
NDUFC1, RASSF9, CSHL1, LGMN, CMIP, RNF13, PSMC3IP, RASSF3, TGFBI, STT3A, SOX18, GSN, MBOAT1, TTC4, OSBP, PRPF31, ADGRL1, SUN2, SPRED1, HAUS6, CSPG4, MDH2, MACF1, AFG1L, PSMA5,
NTMT1, MRPS35, RPL24, MAF1, MLEC, VAT1, USP10, SEPTIN7, PCMT1, RPL27A, NDUFS2, ITGB6, ANKRD46, FDX1, ANKRD40, LYST, HOXA3, ACOT9, PLN, TPGS2, AMD1, HTATIP2, BAZ2B, NDUFS1, B3GALNT2,
FNBP1, DOCK6, CORO1A, CUL1, CEP20, MAPK1, GHR, TCF12, S100A4, BRD3, DENND4C, SAP18, FBXW11, FAM162A, DDX21, DMRT2, NDUFA6, AHNAK, VAMP7, MAPRE1, IMPA1, THRA, GTF2H1, KLHL13, TXNL4A,
SMAP1, SH2B1, MEMO1, CCDC50, AKAP9, DDA1, MROH1, CDH16, TSC22D4, TMEM11, LRBA, OSBPL6, ATP5PO, KCNQ5, XDH, PA2G4, DIPK2A, DRC8, DPYSL3, PRPF19, DNMT3A, HPRT1, TPGS1, DCTN6, C5orf22,
GGT5, TOPBP1, P2RY2, CLTC, FHOD3, CUEDC1, DERL1, MRPL28, CNOT4, ETV5, RAD1, ASB15, SRP19, LMBRD1, DCUN1D5, DDX4, PSMA2, NDUFB11, RFFL, TM4SF1, NIP7, EIF3F, STAT1, ATP5F1A, RYK,
KYAT3, TMCO6, EEF1A1, ATPAF2, ARFGAP3, SRGAP3, MIGA2, TOMM40, RHOU, EFTUD2, GSTP1, PHB1, EFNA1, MYO1C, DTNBP1, PRKD2, GCSH, TUBB2A, LRRC41, EVL, SUOX, FLNB, ANKRD24, C19orf25, ABCC5,
S100A10, TBCE, ACVR2A, ATF6, PSME4, TMEM134, FAS, CAPZA2, POLA2, H2AJ, IVD, PHB2, PPCS, HLTF, FBF1, CBL, AFF4, ARSG, DBNDD2, GYS1, DUSP7, COMMD5, ATOH7, TMEM143, GSTM1,
MRPS25, ALPK2, CNTD1, SLK, LPCAT3, HMGB3, WWC2, AQP7, SLC39A7, KCNJ8, POLE3, PIP4K2B, ATP5MF, ATP9A, NUDT13, RTN4IP1, UGCG, ZNF593, BLVRA, BZW1, POLB, RBPMS, GDI2, CA4, SNF8,
TBL1XR1, FBP2, SLC22A5, ALDH6A1, ENTR1, NOTCH2, SMC4, LZTFL1, NTN1, PDGFA, PJA1, ESM1, KRI1, CR2, SNRPD2, SERF1A, LANCL1, B3GALT2, NAF1, YWHAZ, CPT1A, BRWD1, GINS1, CLIP1, LASP1,
SCRN3, CDK5R1, METTL3, ADIG, CRKL, AP4S1, SH3KBP1, RACK1, OBSL1, SCRIB, GPNMB, TAF4, SNRPD3, PVR, ILF3, BLTP3B, DLC1, GUCD1, MRPL40, ZFAND2A, NRDC, LARS1, CLEC4C, GBA1, HOXA5,
PSIP1, H4C8, TNFRSF21, TBC1D23, RMDN1, INTS5, INO80C, CBFA2T3, GLCE, SMAGP, CREB3, ASAH2, CLDN25, GRPEL2, TMBIM4, ARGLU1, ITSN1, CCDC88A, ITFG1, LAMTOR1, SPRED2, MTHFR, FRMD4B, COX5B, KALRN,
RPS10, SYNRG, RAB6B, PCP4L1, PNPLA7, EBNA1BP2, RNF11, ARIH1, SBNO1, PRSS23, SLC35E4, SOX4, MAP3K1, TUFM, SF3A2, ACVRL1, PACS1, IL13RA1, ZNF24, SOD1, USP21, DNAJC13, F13A1, CMTR2, PLPP2,
SLC25A17, HIBCH, TRIM3, MAP7, CR1L, LIMS2, C1GALT1C1, METTL5, RAD23A, TMED10, AMIGO1, CD99L2, RPL17, GCDH, IGBP1, SLC4A1AP, NHSL3, SFT2D2, DNAJC2, PAIP2B, PARP4, TMEM80, RPE65, MAP1S, DNAJC27,
MRPL9, SLC15A4, AIF1L, SUPT20H, SSBP4, PKP4, TIMP1, SLC23A1, MIA3, RHBDD3, WNT10A, OST4, SLC35B1, TBCB, DAGLB, VDAC1, DDX59, SDHD, NRCAM, PRKCQ, MRM3, KCTD1, NHSL1, TOP2A, RNF141,
HSD3B1, ARF6, RHOC, AXIN1, TRDN, TRIB3, RPL29, SLC35A4, BCL2L2, HAX1, ACACB, UAP1L1, RPL37A, ANKRD17, ZBTB46, MGST3, NUP155, CORO6, ARAP3, ERCC6L2, TRPT1, ARHGEF10L, HNRNPAB, SLC15A5, STXBP4,
P2RY6, UQCRB, GET4, DMKN, SDHAF1, OXSR1, PRADC1, PPFIA4, RGS3, MTPN, CDC50A, MRPS17, SAMD4A, H3-3B, SNAP47, GPHN, TSPAN31, KIAA0513, RPL34, IDH2, FCGR2B, ADCY9, RBX1, BPIFB1, DUSP26,
DLX1, PRCC, SENP3, DIS3, TOR1B, RIMOC1, TCAP, RPS6KA3, RIC8A, ZNF106, SESN1, LYZ, NMNAT3, GID4, L2HGDH, TRMT1, EFEMP1, ARMC5, SSNA1, PIP4K2A, USP9X, WDR6, RNF6, PRDM5, ANAPC16,
RBPJ, ICA1, FBXL12, SCAMP1, PYGO2, IGF2, PDCD6IP, HERC1, GOLT1B, IGF1, CACNB1, CDC50B, RGS4, MAP2K4, STX5, CHMP4C, AP2A2, DIRAS1, CCND2, HSPA4L, MVB12B, CMPK1, ENTPD4, SYNE2, PFN1,
TUBGCP4, RBBP8, RNF214, EEF1AKMT1, SENP6, KIF1B, DENND1A, TRPC4AP, SCYL1, NT5DC3, PPP4C, MAGOHB, PLIN2, MRPS18B, PTS, TRMT112, SKI, NSMCE4A, PLA2G12A, SLC30A9, XPO7, ENDOU, RIOK1, PCK2, TYROBP,
GCLC, SCN3B, SGCD, MTF2, ITGAE, NFKBIE, PIGP, CDIPT, USP15, ZNF23, MYO9A, ATP5PD, NUDT14, AAMDC, ITGB5, FZD6, NABP1, SLC5A9, PSMB3, SRI, ZFTRAF1, SFRP4, CDKN1A, SLC35E1, NOVA1,
CKMT2, IKZF4, TCEAL3, ENPP5, MDM2, SEPTIN11, CLCNKB, LPCAT1, AMOT, NFATC2, POLD4, MDH1, NDFIP1, STYX, NFIB, AHSA2P, UBE2B, ENOPH1, GNB2, OCIAD1, CFH, YAP1, PSMD11, NUP58, IPO7,
ASL, NFAT5, RFC5, RAB9A, RPS8, MEG3, MAFB, EGR2, CAPRIN2, PLP2, DOCK1, CASP7, CSRP3, NUDT1, ASB18, SLC12A5, NINJ1, OGFOD2, CNPPD1, AGPAT3, USP11, NT5C2, HDDC2, RTF2, PHAX,
DRAM1, UTP6, CYCS, MNAT1, EIF5, PHKB, MYCT1, YTHDF2, SSB, RARRES2, MTM1, NDUFA10, HNRNPM, EIF4G2, LARP4B, TMTC4, CINP, SMAD3, UQCRH, NPM1, ITGA9, DNAJC3, TIAL1, SMTN, SLC38A4,
COX16, N4BP3, HYI, RAPSN, CELF1, GATAD2B, RAMAC, NUP107, SMARCD2, DPP6, NDUFA7, PHF10, DYNLL1, AIMP2, GAK, ACSF3, ESYT1, MAPKAPK2, RNF115, RRP7A, TEC, CHD6, SEC24C, IRAK1, RAD17,
FKBP1A, RRP12, AGO2, SAR1B, ATP5ME, QRSL1, PCMTD2, EXOSC1, ERBB2, RTN4, TSC22D3, NDUFB10, DDX5, NBEAL2, PEG3, IQGAP1, TARS2, HSP90B1, CRAT, FEZ2, ADPRH, EIF4G3, PIGU, C1QBP, MRPS33,
WNT5A, TACC2, MAN1B1, MICU1, THRAP3, CLYBL, CAVIN2, ATP5MC2, DNAJC4, TMEM268, STMN2, TMEM158, E2F5, TM7SF3, HS2ST1, NDUFS6, MTX2, PMM1, STK31, HTATSF1, H2AZ2, DRAP1, PLD4, MYO1G, IFFO1,
RGS5, CHRAC1, MRPL23, MRPL32, UQCRC2, SPEF1, PDAP1, MTREX, COX8BP, CEP85, UTP20, FAM76A, MAP3K7, SIRAL1, SGK3, PRKAG1, PARD6A, RABL3, PM20D1, YTHDF3, RPAP2, EDN1, ATP6V1D, PAK1, SNRNP25,
SNORD22, XPOT, CDC5L, PAG1, GPD1, SOX11, PPP1R2, OS9, SOX13, SLC46A3, HAUS1
